Organism: Mus musculus
Source: Enrichr library SysMyo Muscle Gene Sets
Set type: genes differentially expressed in disease samples or models against controls
Resource: http://sys-myo.rhcloud.com/

Down-regulated or lower (300):
Mapk3, Birc5, Frmd6, Mis18bp1, Serpinf1, Vegfc, Hnrnpm, Srsf3, Glipr2, Arl4c, Tkt, Slbp, Acy1, Rasa3, Ptpn9, Elk3, Mdfic, Serpine1, Iqgap1, Ccnb2, Tacc3, Top2a, Iqgap3, Ggta1, Coro1c,
Kif20a, Ccna2, Kif4, Nap1l1, Rad50, Rab34, Slc66a3, Tnc, Pold1, Dnajc9, Mcm4, Col18a1, Itgb4, Ext1, Rbm14, Sp3, Errfi1, Bdnf, Cyfip1, Brca1, Dok1, Esd, Cxcl12, Clic1, Tpbg,
Racgap1, Gm7809, Mcm3, Atf4, Asap1, Trip13, Ptbp3, Dusp9, Arl14ep, Flnb, Csrp1, Ccnf, Met, Marcks, Aspm, Ddit4, Prkg2, Selenoh, Prim1, Nek2, Emp1, Pabpc1, Sptssa, Bnip3l, Srsf9,
Fut8, Sh3bgrl, Vopp1, Ckap2, Kif23, Nrp1, Sfxn1, Ywhaq, Csf1, Areg, Trim59, Rfc4, Kif2c, Rpa3, ADSS, Plp2, Tdp2, Cers2, D030056L22Rik, Epha2, Prc1, Mcm2, Thyn1, Rad51, Cdk1,
Fen1, Fstl1, Rpa1, Tpm1, Wipf1, Col3a1, Coro1b, Tsku, Ugdh, Arpc5, Kif11, Npc2, Spdl1, Cenpa, Cdca7l, Apaf1, Alcam, Nup85, Ect2, Ezr, Snai2, Xpo1, Arl6ip1, Ptgs1, Dnmt1,
Sec61b, Tagln2, Gtf3a, Piga, Plaur, Smad7, Mcm5, Rrbp1, Anln, Vegfa, Fmr1, Serp1, Srsf7, U2surp, Eps8, Casp8ap2, Cdc25c, Srxn1, Has2, Dlx2, Haus6, Tubb5, Cip2a, Ncaph, Nxt1,
Ccnd1, Gtse1, Wee1, Srsf2, Pmf1, Ptger4, Pimreg, Cdt1, S100a10, Myh9, Fads1, Id3, Rab23, Cpt1a, Foxc2, Tcf19, Grk6, Cks1b, Lamb1, S100a6, H2ax, Ube2t, Haus3, Lsm3, Cd44,
Kpnb1, Man2a1, Gja1, Ctbp2, Rasa1, Lasp1, Rcl1, Usp1, Ezh2, Shisa5, Nucleolin, Aurka, Rfc5, Emp3, Gclm, Gng10, Cdca4, Hat1, Rfc3, Cplx2, Nusap1, Aurkb, Bub1, Fosl1, Trim28,
Ckap5, Tmod3, Ruvbl2, Mre11a, Lrp1, Chst2, Mad2l1, Gmnn, Rgs19, Tes, Crtap, Matr3, Litaf, Basp1, Klf10, Aprt, Pdpn, Col4a1, Adcy7, Shmt1, Epb41l2, Tyms, Pola1, Rnf149, Acsl5,
Rhoc, Srm, Arpc1b, Id1, Lbr, Nde1, Smc2, Fkbp11, Sdc1, Rhou, Ccnb1, Cdc20, Rbl1, Id2, Hk2, Sox4, Cttn, Fignl1, Sec61a1, G6pdx, Ssrp1, Tmpo, Tspan4, Sri, Uhrf1,
Mki67, Naa38, Capg, Timp1, Cdc6, Kctd12, Prim2, Elovl5, Ahcyl1, Smc4, Prps2, H3f3b, Gar1, Gm7846, Psph, Dlx1, Tgif1, Fam91a1, Sfpq, Topbp1, Slc25a17, Zmynd8, Lxn, Cstf2, Dck,
Cmtm3, Cenpv, Calm2, Pla2g4a, Prdx4, Reln, Hells, Chek1, Celf4, Kif22, Cdca8, Diaph3, Myc, Hmga2, Trp53, Plk4, Tk1, Rrm2, Efnb2, Lsm2, Ttk, Rcc1, Rrs1, Ak2, Trim37

Gene set: MGS272 Murine prim myotube 24h diff v 0h diff GSE10424
Study: GSE10424
